Organism: Homo sapiens
Source: Enrichr library LINCS L1000 Chem Pert
Set type: genes differentially expressed after treatment with a drug or compound
Resource: https://clue.io/

Up-regulated or higher (35):
- HAL (histidine ammonia-lyase)
- OAS1 (2'-5'-oligoadenylate synthetase 1)
- KIAA0485
- PECR (peroxisomal trans-2-enoyl-CoA reductase)
- ATP1A1 (ATPase Na+/K+ transporting subunit alpha 1)
- DCN (decorin)
- ADRB2 (adrenoceptor beta 2)
- SLC26A2 (solute carrier family 26 member 2)
- KLF4 (KLF transcription factor 4)
- AKR1C2 (aldo-keto reductase family 1 member C2)
- SFTPB (surfactant protein B)
- KRT6A (keratin 6A)
- DDIT4 (DNA damage inducible transcript 4)
- ID3 (inhibitor of DNA binding 3)
- AKR1C1 (aldo-keto reductase family 1 member C1)
- CEACAM1 (CEA cell adhesion molecule 1)
- FGFR3 (fibroblast growth factor receptor 3)
- AQP3 (aquaporin 3 (Gill blood group))
- LAMC1 (laminin subunit gamma 1)
- CEACAM5 (CEA cell adhesion molecule 5)
- STEAP1 (STEAP family member 1)
- GAS1 (growth arrest specific 1)
- TSPAN8 (tetraspanin 8)
- SYNE2 (spectrin repeat containing nuclear envelope protein 2)
- FXYD3 (FXYD domain containing ion transport regulator 3)
- PI3 (peptidase inhibitor 3)
- SLPI (secretory leukocyte peptidase inhibitor)
- BEX3 (brain expressed X-linked 3)
- SFN (stratifin)
- SPINK5 (serine peptidase inhibitor Kazal type 5)
- COCH (cochlin)
- HOXA5 (homeobox A5)
- AKAP12 (A-kinase anchoring protein 12)
- RELN (reelin)
- CERS6 (ceramide synthase 6)

Down-regulated or lower (39):
ACTC1, ACTG2, AMIGO2, ANXA3, AREG, CCL2, CCN1, CCN2, CD24, CHMP4A, CLEC5A, DDAH1, DUSP14, EDN1, ERBB4, FABP4, FILIP1L, GABRP, GADD45A, GADD45B, HBB, HLA-DQA1, HLA-DQB1, IER3, KRT18,
LOC728855, MAP7, MMP7, NEDD9, NPR3, PRKACB, PROM1, PTGS1, RTN1, SFRP1, SPP1, TACSTD2, TRPS1, VTCN1

Gene set: LJP006 HS578T 3H-dasatinib-0.37
